Organism: Homo sapiens
Source: BioGRID ORCS
Library: Human CRISPR Library v.1.1 (CRISPRn, knockout, Cas9)
Format: Pool, negative selection
Genes scored: 17995
Analysis: BAGEL
Hit criterion: Score.1 (Bayes Factor) > 0.0
Study: Behan FM (2019), PMID 30971826

Hits (1483):
RGPD6, RCC1, RAN, RAD51C, RAD51, PUF60, PSMC2, PSMB3, PSMA7, PSMA6, PSMA3, PSMA2, PRPF38A, PRPF19, PRELID1, PRAMEF6, PPIL2, PPAN, POTEM, POLR3B, POLR3A, POLR2K, POLR2F, POLR2C, POLR2B,
POLR2A, POLD1, PLK1, PHF5A, PHB2, PHB1, PGD, PAFAH1B1, NXT1, NUTF2, NPIPA5, NOP58, SNU13, NEDD8, NCBP2, NAT10, NARS1, CIAO3, NAA50, MED6, MARS1, MAD2L1, LYRM4, LONP1, KIN,
KIF23, ISCU, IMP3, IARS1, HSPE1, HSPA9, HSPA8, HMGCS1, H2BC7, H2BC3, GOLGA6A, GGPS1, FAU, FARSB, FAM86B1, ESPL1, ERH, EIF4A3, DYNC1I2, DTYMK, DTL, DHDDS, DDX56, DDX47, DDB1,
DARS1, CTDP1, CSE1L, CRNKL1, INTS11, COPS5, CHMP2A, CDK1, CDC7, CDC27, CCT8, CAPZB, SPOUT1, BIRC5, BCL2L2-PABPN1, AURKB, ATP5F1A, ATP2A2, ARL2, ARIH1, ANAPC10, ANAPC1, ALG1L1P, ACTR10, ABCE1,
YBX1, YARS1, WDR1, VRK1, VPS28, VCP, VARS1, USP17L5, UBTF, UBL5, UBIAD1, UBE2S, UBE2M, UBE2I, UBA52, POLR1F, TRMT112, TOP2A, THOC2, SUPT16H, SRSF3, SRSF2, SRP54, SNRPG, SNRPF,
SNRPE, SNRPD3, SNRPA1, SMU1, SEM1, SF3B5, SF3B3, SF3B6, SEC61A1, SARS1, SACM1L, RUVBL2, RRN3, RRM1, RPSA, RPS8, RPS7, RPS4X, RPS3, RPS28, RPS23, RPS20, RPS19, RPS16, RPS15A,
RPS15, RPS12, RPL8, RPL7A, RPL5, RPL37A, RPL36A, RPL34, RPL32, RPL31, RPL30, RPL3, RPL27A, RPL26, RPL23A, RPL23, RPL21, RPL19, RPL18A, RPL17, RPL15, RPL13, RPL12, RPL11, RINT1,
ATP6V0C, RPS27A, EIF3F, SMC4, PMPCB, KIF11, GSPT1, ORC6, NOP56, LSM2, COPB1, DBR1, CPSF2, CFL1, CCT3, RPS11, GPN1, GPX4, NSF, H2BC15, PRPF8, RPS21, AK6, IGBP1, COPB2,
RPS14, CNOT3, YRDC, FBXO5, CENPM, CDC16, LSM5, HINFP, CPSF3, GTPBP4, VCY, SF1, MED20, MED14, PCNA, SNRPD2, SNRPD1, PSMB4, HAUS1, VPS25, SNRPB2, PRMT1, TCP1, PPWD1, UFD1,
ATP5PB, RPL36, TRAPPC1, AARS1, TONSL, EIF2S3, USP5, KAT8, ECD, CARS1, WDHD1, MCM3AP, KARS1, EIF3I, ATP5F1C, EIF2B5, PSMC6, NCAPG2, PWP2, GINS2, GTF2E2, SF3B2, DYNLRB1, LSM7, NUBP1,
RBMX, POP1, RPP38, RPL10A, NIFK, MDN1, UTP6, SF3A3, RPS24, BUD23, PTPN11, RPLP1, NCBP1, ARMC7, CENPK, UXT, PSMC5, RSL1D1, RPA1, ERVW-1, UBR4, PSMC3, INTS9, RPP25L, H2AC14,
EEF2, RPL6, SS18L2, GINS1, CHAF1B, ACTR1A, U2AF1, CHEK1, SRP19, RTF2, HEATR1, PES1, KRR1, RPS5, EIF4E, COPG1, ERCC3, BRF2, NUDT21, LSM3, WDR75, PRPF31, COPS6, SRBD1, TUBGCP4,
EIF3D, MCM7, PSMD6, COX7B, ATP6V0D1, EEF1A1, CHCHD4, GTF2E1, TTC27, RPL22, HJURP, ANAPC4, SF3B4, CENPW, RPL38, TIMM9, LAS1L, SEC13, WDR33, METTL16, C19orf53, XAB2, BYSL, NMD3, TRNT1,
LCE1A, NUF2, PRIM1, MED4, RHEB, PGAM4, NAPA, ACTB, SCFD1, TARS1, NDUFB9, COPS2, SEH1L, SOD1, EIF2B4, SAMM50, LSM4, TRAPPC8, LTO1, MAK16, CDC23, PSMC4, EIF2B2, POLR2D, PCID2,
DCTN6, RBX1, QARS1, WDR18, TBCD, KANSL2, PKMYT1, TOPBP1, RPA3, ATP6V1B2, TMED10, RPL7, SKA1, EIF3CL, GTF2B, MOB4, POLR2G, USPL1, MAT2A, SRSF7, FBXW11, RCL1, DNMT1, RFC5, RPL14,
AAMP, RPS29, SNAPC3, PSMG4, RANGAP1, TOMM22, MED11, RACGAP1, HNRNPL, PAK1IP1, NCAPG, PSMB5, SPCS3, COPZ1, SART3, ATP5F1D, VMP1, SNRNP27, EFTUD2, NDUFC2-KCTD14, MCM2, TRAPPC3, RACK1, RAE1, UTP15,
RPA2, ATP6V1E1, DDX18, DNAAF10, XRCC6, CCNK, MRPL34, TICRR, MED28, RRP1, CSNK1A1, RSL24D1, ACTR2, RPL4, ALDOA, ANAPC5, SMC3, PSMD11, TUT1, SPDL1, TSR2, CDK9, H2BC9, GNL3, SNAPC4,
BTAF1, LCE1E, RNGTT, NEDD1, PAM16, ENY2, SMC1A, DHX37, RIOK1, SRSF1, ALG11, NCAPH2, GTF2A2, CLP1, ELOB, HYPK, EIF6, DKC1, COPA, CCT6A, NAA15, RPS18, SNRPB, UBE2C, CDC5L,
PMF1, RFC2, GPKOW, CDC45, PNO1, PDCD11, SNRNP25, SPC25, PREB, CCNA2, PRELID3B, FECH, SNUPN, AURKA, CWC22, POLA2, HAUS4, NKAP, NVL, TBCB, RRS1, TSLIG1, ZNHIT2, SDE2, MCM5,
NUS1, RBBP8, CDC20, ELL, SNW1, TUBGCP3, CHMP4B, OSGEP, USP39, MED31, SDAD1, RPLP2, SSU72, RPS10, ATP5F1B, PNPT1, RABGGTA, HAUS3, EIF3B, PSMD2, PSMD12, DDX54, OPA1, DAP3, BNIP1,
729574, GINS4, RPL18, EIF3A, CTCF, POLR2L, EIF1AX, TUBB, ATP5MG, PSMB7, KRTAP4-11, PPIA, NOP16, DDX20, ABCB7, SMC6, NAA38, SMARCA5, NAA20, POLR2E, EIF1, KPNB1, OGDH, DDX21, TOP3A,
ALG2, RPF2, CFAP298, NOL9, UPF2, SEC61G, NUP155, DNAJA3, DCTN3, MTBP, HNRNPK, SMC5, RABGGTB, RBBP4, GGTLC2, CENPN, DCTN2, MRPL41, POLE, AATF, RPL35A, SLC4A7, GABPA, CDT1, TAF1C,
RBM17, GUK1, DUT, MVK, FSAF1, HCFC1, TAF1A, PSMA1, RPLP0, ADAR, KCMF1, RBM25, ATR, EIF3E, MFAP1, EIF2B3, LARS1, CCT2, RPAP1, EPRS1, INTS2, RMP64, BIRC6, CDC123, PPP1R11,
NELFCD, BRIX1, POLR3F, SSX4, RBBP6, PFDN2, TERF1, NUP85, GTF2A1, UBA1, TXNL4A, RPP30, RPL24, WDR82, TBC1D3F, PSMA5, XRN2, KRTAP5-10, NDUFB3, KIF14, PPP1R12A, CLNS1A, RPS13, DNAJC9, NDUFA8,
LTV1, THOC5, TRAPPC2, PSMD3, ATP6V1A, ETF1, RPS6, GRPEL1, UBB, FERMT2, CENPE, COQ4, FCF1, FARSA, RARS1, DHX15, GARS1, GTF3C1, MTREX, TOP1, RPL27, CDC37, DONSON, ZPR1, UROD,
DNAJC11, MED22, UPF1, THAP1, TEX10, RFC4, CENPA, SMG6, NHP2, SRSF10, DDX49, THOC3, MED27, SNRNP200, RPP21, EXOSC3, PRPF18, MPHOSPH10, EIF2S1, YJU2, MRPL49, RFC3, WARS1, PPP1CB, NRF1,
DDX10, CCT7, U2AF2, H2BC21, SLC35B1, TFIP11, CRCP, SGO1, GBF1, INTS4, BUB3, TIMELESS, NUP50, UTP20, NOL10, SUPT3H, EIF5A, CEP55, ATXN10, MCM10, SLC25A3, RPS9, NSL1, EXOSC6, DAD1,
NCAPH, PSMD13, UTP25, HARS1, RUVBL1, EIF3C, TUBGCP6, EIF4A1, PDRG1, CHAF1A, NUP133, PCBP2, SAP30BP, POLD3, CHMP6, NDUFAF8, SRSF11, UBA6, COPS8, MEPCE, TAF1B, EXOSC9, IDH3A, URI1, PSMD14,
ACO2, DIMT1, MED30, PRPF38B, NOM1, POTEG, NSA2, POLR3K, NDUFS8, PSMA4, RBM14, SUPT6H, MTIF2, PMPCA, DSN1, TP53RK, RRP9, PRC1, SGO2, RRP15, POP7, UBE2D3, NDUFS2, FDX2, ABT1,
EEF1B2, MCM6, FAM50A, RRM2, NDUFS1, TRMT5, INCENP, RIOK2, H2BC13, NUP160, CDC42, RPL13A, CTNNBL1, NDUFC2, PPP1R7, CENPT, EXOSC2, OIP5, EXOSC4, PSMB1, IMP4, ISG20L2, PSMG3, NOP10, LETM1,
CENPI, PSMB2, HSPD1, LSM6, TRIM37, TUBA1B, SARS2, USP10, GOSR2, XRCC5, TSG101, CCNH, COX17, NOP14, XRCC3, MED29, COPE, TRAPPC11, PSMD1, CIAO2B, OGT, TTC1, ZBTB35, AFG3L2, SLU7,
PSMB6, POLE2, H2BC4, ANAPC15, HMGCR, ERCC2, WDR12, UTP4, RNF113A, TRAIP, NOB1, RRP7A, NRDE2, TOMM40, GTF2H2, SNAPC1, POLRMT, SPCS2, MTOR, DDOST, CXXC1, TXNRD1, WDR70, NUBP2, THOC1,
MYH9, ELAC2, TPX2, RPP14, POLR2I, GTF2F1, RBM19, DENR, SAP18, KRTAP9-4, SAE1, CKAP5, ZNF407, EIF3G, ATP1A1, UQCRFS1, PRKAR1A, COX20, HAUS7, PPP1R15B, PRR13, MCM4, SENP6, SF3A2, PPP2R1A,
MRPL36, CDC73, IFITM3, MT1E, POLR1B, BCS1L, GET3, NIP7, POLR3C, BOLA3, YAE1, H2AC15, DYNC1H1, ZNF236, WDR25, NGDN, CHMP7, DDX59, PGGT1B, SNRNP35, SRPRA, TRIAP1, TXN, MRPL10, PCF11,
MRPS33, LSM11, GEMIN5, AQR, ATP5PO, DNAJC19, SPRTN, NDUFA13, RAMAC, MYC, HAUS5, TIMM10, GABPB1, XPOT, TNPO3, SUPT5H, GRB2, LCE1F, NSMCE4A, H2AC16, UTP18, EXOSC7, MAGOH, EIF2S2, TIMM13,
MFN2, RPF1, MED17, RPE, NDUFB7, FNTA, RBBP5, FAM32A, ANAPC2, USP36, NDUFA11, CDC6, RPL35, RPL7L1, POLR1C, TTK, SMNDC1, GEMIN6, CDK11A, MRPL37, NUP214, NUP93, COPS4, DR1, SUPV3L1,
DDX51, BOP1, SMC2, GNL2, DDX24, WDR43, GTF3A, WDR77, ANKLE2, BCAS2, SMS, PSMD4, GFM1, MRPS18C, YKT6, DCTN5, POLA1, RPS25, TRAPPC5, MRPL17, DDX27, ARPC3, FTSJ3, DHX16, MARS2,
SYMPK, MED21, MED18, WDR36, KRTAP4-12, GMPS, IPO11, GEMIN7, VBP1, MASTL, BRF1, CDCA5, CSTF3, C12orf75, ALG1, PPP1R8, SPC24, TUBGCP2, GPHRA, POLR1H, CDK7, NLE1, NDUFA1, KRTAP9-6, PSTK,
TAF6L, VIRMA, LIN52, PHAX, TEAD1, NSMCE1, NOL11, AIFM1, UBE2L3, ATP6AP2, ZNG1A, LDHB, NDC80, NELFA, TOMM20, NDUFV1, PABPC1, CSNK2B, YARS2, RPAP3, STX18, MAD2L2, BCCIP, ARCN1, LAGE3,
NOL8, ZCCHC9, SNRNP70, MRPL46, TPT1, TAF6, MRPL45, CCT4, MMS22L, NOC4L, TRIM49D1, TUBA1C, ELOC, RPS2, RNF103-CHMP3, DDX41, GTF3C2, ESCO2, MTPAP, H2AC17, NDUFA3, RABL2A, WDR3, UQCRQ, AMD1,
RHOQ, SSB, RPL37, ISY1, NSMCE3, MRPS21, WWTR1, SDHC, RGPD2, THOC7, ERCC6-PGBD3, ZNG1C, COX6B1, UBA2, NELFB, ZWINT, FIP1L1, GET1, MRPS34, HAUS6, MRPS16, TSR1, NOL7, DHX8, NOC2L,
PNN, CCDC86, NUP88, CDC25B, PPA1, EIF5, MRPS27, GMPPB, PLK4, RNMT, XRCC2, CIAO1, HIGD2A, PPIAL4G, CUL3, MRPS22, SRCAP, RPP40, AKIRIN2, DNAJC17, GPS1, UQCRH, ALG10, GPN2, URB2,
SF3A1, EIF3M, RNF8, DHFR, SRP9, MAGEA2, SRRT, SNAPC2, TAMM41, HTATSF1, ANKRD36, POLD2, GINS3, NOL12, TMEM242, HUWE1, NDUFB8, EXOC3, KRTAP21-1, PRAMEF5, GMNN, COX5A, DMAP1, NCAPD3, ISCA1,
DUXA, GTF2H1, DBF4, KRTAP5-6, LUC7L3, NDUFS5, SRFBP1, PRPF6, DHFR2, MZT1, KRTAP19-6, NDUFC1, HSD17B10, TUFM, CYC1, MRPL20, SYF2, SNAPC5, PLGLB2, ATP5MGL, TRAPPC13, ABCF1, RMP24, CCDC59, ELP3,
SSRP1, EXOSC8, POTEJ, CCZ1B, AMY1B, POLR2H, RTEL1, UTP14A, ARGLU1, CTDNEP1, ZNF593, HDAC3, ATP6V1F, NPAT, DIS3, PYURF, TMEM258, GLRX5, MIS18BP1, NDUFB4, SNRPC, KRTAP4-2, POLR1A, CUL2, MCRS1,
EAF1, WEE1, PELP1, NSMCE2, NAA10, ALYREF, BMS1, COX7C, GPN3, CENPC, PLRG1, CINP, FOXM1, ORC4, SRPRB, RPS19BP1, ATP5PF, INTS7, MRPL48, POP5, MRPL57, PISD, ING3, GTF2F2, FBL,
HNRNPC, KRTAP5-11, TRIM49, DDX52, POMP, ARPP19, ARL5A, CRCT1, MCM3, VHL, WTAP, DHPS, EIF5AL1, NDUFA9, PDCD7, CIT, BUD31, NPLOC4, COA5, TIMM22, MRPL21, BCLAF1, MRPS24, ECT2, CHMP3,
COG3, TFDP1, MRPL11, PDSS1, ORC1, PLA2G10, MRPL43, SLC7A6OS, TPR, RBM39, SYS1, NOL6, TMA16, SPRR1B, TBCE, ZNF705D, LSG1, MRPS12, HMGA1, MRPS28, ATP6V1D, WDR5, MRPS2, WDR55, CCT5,
NFU1, SNAP23, PPP1R2, AKR1B15, TEFM, MRPS17, SKA2, INTS3, PRAMEF11, KNL1, ILF3, PITRM1, NBAS, ATRIP, SFPQ, RNPC3, NOPCHAP1, SON, MED10, TTC4, DRAP1, PABPN1, NHLRC2, RPL10, NUFIP1,
EEF1G, BRD4, PABIR1, INTS8, VTI1B, TAF1, ZNF207, SLC39A7, PSMC1, NFYB, DSCC1, TGS1, ISCA2, MRPL3, EWSR1, CPAMD8, ARHGAP11A, NUCLEOLIN, SKP2, QRSL1, SBDS, PRPF39, URB1, SEPHS2, DSCR4,
KRTAP5-1, ZNF431, NPM1, MRPL23, TMX2, PFDN5, MRPS18A, MRPL44, NDUFB6, MRPS25, SUPT7L, CRIPTO, ARPC4, DDX23, PMF1-BGLAP, CEP192, KIF18A, MRPS14, POP4, MRPS5, PARS2, ZNF492, ADAT3, SLC25A5, DPY30,
RNPS1, PRB1, WBP1, MRPL18, MRPS10, GATB, H2BC11, ZNF705G, SEPSECS, ESS2, MRPL4, ELP6, AQP7, BRD7, FKBP1A, HNRNPH1, MYBBP1A, RPL29, LIMS4, TAF13, POT1, TBL1XR1, MRPL50, ATP6V1G1, TMEM126B,
TRNAU1AP, MTFMT, TRUB2, SRP68, AFG2A, PDCD5, RPN1, MED26, TARDBP, LRPPRC, SCO2, AHCTF1, PSMG2, SLC9B1, NFS1, ALG5, MRTO4, LIMS3, EIF3J, RNF20, VCX2, POTEF, H2AB1, TPRKB, SOX2,
TBL3, GRWD1, USP37, KRT86, CLTRN, FEN1, ATF4, CDCA8, IFNA1, ZNF91, RPUSD4, ACTL6A, NOP53, NAE1, PTMA, GTF2H2C, OCM2, DLST, PKM, LARP4, GEMIN8, DCTN1, RFWD3, MIS18A, RRAGA,
MAP1LC3B, GTF3C5, ATP5PD, HSCB, HAUS8, ELP2, SKP1, GOLT1B, NDE1, BET1, HMGB3, CPSF1, FAR2, TFAM, PFDN6, GNL3L, EXOSC5, COQ3, TAF7, UQCC3, CDK6, FXN, AHCY, XRN1, EIF4E2,
NDUFAB1, TAF10, POTEI, CENPL, PWP1, TANGO6, ELP4, MTRF1L, FAM25A, ZNHIT6, COG1, PRAC1, MRPL38, BANP, IPO13, LCE5A, RFPL4A, OSBP, NRBP1, TRRAP, DPH3, NOLC1, DAP, KRTAP5-8, ATP6AP1,
LIN9, IDI1, MTG2, KRTAP19-7, COX5B, LIN7C, RPL26L1, CIAO2A, ACTR6, PFDN1, COX4I1, CRLS1, RBM42, RMND1, BAZ1B, DHX36, PNISR, ANAPC11, PAF1, ANP32B, SMARCB1, SPIC, FANCD2, ITGB5, PRDM10,
AASDHPPT, SF3B1, BACC1, KANSL3, TRMT6, LAMTOR3, GAR1, ICE1, PTMS, SMG1, CCDC144A, NARS2, SURF6, DGCR8, NUP98, KIF20A, MRPL9, BAP1, EIF4B, RBMXL1, GEMIN2, MRPL16, POTED, CTAG1B, NAA30,
TIMMDC1, RBM48, MRE11, MRPS30, SMARCE1, CHCHD2, ALG14, VEZT, TWNK, THAP5, TELO2, RNF4, ANLN, TFB2M, RALBP1, EHMT2, TSEN34, SBNO1, MEAF6, RAC1, OTOP1, COQ2, KIF4A, POLR1D, TM9SF3,
TUBGCP5, MRPL58, EIF5B, NUP153, SOD2, DDX11, CLCC1, WDR24

Screen: Cell-essential genes in U-251MG
Genes with a Scaled Bayesian Factor (BF) greater than 0 were identified as fitness genes (hits) for this cell line in this CRISPR screen. The modified BAGEL analysis computed gene-level BFs by the sgRNAs by averaging them instead of summing them. A 5% FDR threshold was used.
Cells: U-251MG (Glioma Cell Line)
Setup: Timecourse, 14 Days
Phenotype: cell proliferation
